Organism: Homo sapiens
Source: Enrichr library Proteomics Drug Atlas 2023
Set type: proteins whose abundance changes after treatment with a compound
Resource: https://www.nature.com/articles/s41587-022-01539-0

Up-regulated or higher (143):
- ADAM11 (ADAM metallopeptidase domain 11)
- ADAM22 (ADAM metallopeptidase domain 22)
- AEN (apoptosis enhancing nuclease)
- ALDH8A1 (aldehyde dehydrogenase 8 family member A1)
- AMPD1 (adenosine monophosphate deaminase 1)
- ANKRD36C (ankyrin repeat domain 36C)
- ANKS6 (ankyrin repeat and sterile alpha motif domain containing 6)
- BMP4 (bone morphogenetic protein 4)
- C2CD3 (C2 domain containing 3 centriole elongation regulator)
- CARD10 (caspase recruitment domain family member 10)
- CCDC112 (coiled-coil domain containing 112)
- CCDC14 (coiled-coil domain containing 14)
- CCN1 (cellular communication network factor 1)
- CDC42SE2 (CDC42 small effector 2)
- CDCA7 (cell division cycle associated 7)
- CELSR2 (cadherin EGF LAG seven-pass G-type receptor 2)
- CMIP (c-Maf inducing protein)
- CNTRL (centriolin)
- CPA4 (carboxypeptidase A4)
- CPEB4 (cytoplasmic polyadenylation element binding protein 4)
- CR2 (complement C3d receptor 2)
- CST6 (cystatin E/M)
- CTDSPL (CTD small phosphatase like)
- CYB5A (cytochrome b5 type A)
- DAAM1 (dishevelled associated activator of morphogenesis 1)
- DIXDC1 (DIX domain containing 1)
- DNAJC22 (DnaJ heat shock protein family (Hsp40) member C22)
- DSCAML1 (DS cell adhesion molecule like 1)
- EIF1AD (eukaryotic translation initiation factor 1A domain containing)
- ELK1 (ETS transcription factor ELK1)
- ENO1 (enolase 1)
- EPHA4 (EPH receptor A4)
- ESRRA (estrogen related receptor alpha)
- ETNK2 (ethanolamine kinase 2)
- FAM171A1 (family with sequence similarity 171 member A1)
- FGFR1 (fibroblast growth factor receptor 1)
- FLCN (folliculin)
- FOXJ3 (forkhead box J3)
- FZD3 (frizzled class receptor 3)
- G2E3 (G2/M-phase specific E3 ubiquitin protein ligase)
- GLT8D1 (glycosyltransferase 8 domain containing 1)
- GPR161 (G protein-coupled receptor 161)
- GSE1 (Gse1 coiled-coil protein)
- GTF2A2 (general transcription factor IIA subunit 2)
- H3C1 (H3 clustered histone 1)
- HOMEZ (homeobox and leucine zipper encoding)
- HOXA10 (homeobox A10)
- IER2 (immediate early response 2)
- ITGB2 (integrin subunit beta 2)
- KDM6B (lysine demethylase 6B)
- KIAA0753 (KIAA0753)
- KIF26A (kinesin family member 26A)
- KIZ (kizuna centrosomal protein)
- KLHL21 (kelch like family member 21)
- KLHL23 (kelch like family member 23)
- KRT222 (keratin 222)
- LIMCH1 (LIM and calponin homology domains 1)
- LRRC58 (leucine rich repeat containing 58)
- LTBP1 (latent transforming growth factor beta binding protein 1)
- MCEE (methylmalonyl-CoA epimerase)
- MLH3 (mutL homolog 3)
- MT1E (metallothionein 1E)
- MT1F (metallothionein 1F)
- MT1X (metallothionein 1X)
- MT2A (metallothionein 2A)
- MTERF1 (mitochondrial transcription termination factor 1)
- MTRF1L (mitochondrial translation release factor 1 like)
- MYC (MYC proto-oncogene, bHLH transcription factor)
- NEMP2 (nuclear envelope integral membrane protein 2)
- NF2 (NF2, moesin-ezrin-radixin like (MERLIN) tumor suppressor)
- NFE2L1 (NFE2 like bZIP transcription factor 1)
- NFE2L2 (NFE2 like bZIP transcription factor 2)
- NFE2L3 (NFE2 like bZIP transcription factor 3)
- NIPA1 (NIPA magnesium transporter 1)
- PAH (phenylalanine hydroxylase)
- PARP8 (poly(ADP-ribose) polymerase family member 8)
- PAXIP1 (PAX interacting protein 1)
- PCLO (piccolo presynaptic cytomatrix protein)
- PJA1 (praja ring finger ubiquitin ligase 1)
- PLA2G6 (phospholipase A2 group VI)
- PLD6 (phospholipase D family member 6)
- PMS2 (PMS1 homolog 2, mismatch repair system component)
- PPP1R12B (protein phosphatase 1 regulatory subunit 12B)
- PRIM2 (DNA primase subunit 2)
- PSEN2 (presenilin 2)
- PTBP1 (polypyrimidine tract binding protein 1)
- PTPN18 (protein tyrosine phosphatase non-receptor type 18)
- PTS (6-pyruvoyltetrahydropterin synthase)
- RAB36 (RAB36, member RAS oncogene family)
- RAPGEF1 (Rap guanine nucleotide exchange factor 1)
- RASSF5 (Ras association domain family member 5)
- RASSF8 (Ras association domain family member 8)
- RFLNB (refilin B)
- RGN (regucalcin)
- RGP1 (RGP1 partner of RAB6A GEF complex)
- RILPL2 (Rab interacting lysosomal protein like 2)
- RNF6 (ring finger protein 6)
- RXRG (retinoid X receptor gamma)
- SATB1 (SATB homeobox 1)
- SELENBP1 (selenium binding protein 1)
- SHANK3 (SH3 and multiple ankyrin repeat domains 3)
- SLC10A4 (solute carrier family 10 member 4)
- SLC25A39 (solute carrier family 25 member 39)
- SLC30A1 (solute carrier family 30 member 1)
- SLC30A5 (solute carrier family 30 member 5)
- SOCS6 (suppressor of cytokine signaling 6)
- SRGAP3 (SLIT-ROBO Rho GTPase activating protein 3)
- STX1A (syntaxin 1A)
- SYDE1 (synapse defective Rho GTPase activating protein 1)
- SYTL3 (synaptotagmin like 3)
- TAF10 (TATA-box binding protein associated factor 10)
- TC2N (tandem C2 domains, nuclear)
- TECPR2 (tectonin beta-propeller repeat containing 2)
- TMPPE (transmembrane protein with metallophosphoesterase domain)
- TNFAIP1 (TNF alpha induced protein 1)
- TPGS2 (tubulin polyglutamylase complex subunit 2)
- TPST2 (tyrosylprotein sulfotransferase 2)
- TSPAN3 (tetraspanin 3)
- TTC39B (tetratricopeptide repeat domain 39B)
- UBE2E2 (ubiquitin conjugating enzyme E2 E2)
- UBL3 (ubiquitin like 3)
- UNC13D (unc-13 homolog D)
- USP45 (ubiquitin specific peptidase 45)
- VRK1 (VRK serine/threonine kinase 1)
- WDFY2 (WD repeat and FYVE domain containing 2)
- ZC3H14 (zinc finger CCCH-type containing 14)
- ZCCHC24 (zinc finger CCHC-type containing 24)
- ZFHX4 (zinc finger homeobox 4)
- ZGRF1 (zinc finger GRF-type containing 1)
- ZMYM5 (zinc finger MYM-type containing 5)
- ZMYND19 (zinc finger MYND-type containing 19)
- ZNF197 (zinc finger protein 197)
- ZNF227 (zinc finger protein 227)
- ZNF286A (zinc finger protein 286A)
- ZNF337 (zinc finger protein 337)
- ZNF414 (zinc finger protein 414)
- ZNF445 (zinc finger protein 445)
- ZNF696 (zinc finger protein 696)
- ZNF700 (zinc finger protein 700)
- ZRANB1 (zinc finger RANBP2-type containing 1)
- ZSCAN25 (zinc finger and SCAN domain containing 25)
- ZSCAN29 (zinc finger and SCAN domain containing 29)
- ZUP1 (zinc finger containing ubiquitin peptidase 1)

Down-regulated or lower (142):
ABHD17A, ABLIM2, ACTR3B, ADIRF, ADM, ALDOC, ANKRD22, AP1S2, ARG2, ARIH1, ATG4D, AZI2, B3GNT3, B4GAT1, BAG1, BANF1, BCL3, BPTF, CAB39L, CALB2, CAMTA1, CCAR2, CCDC158, CD320, CINP,
CLN8, CMTM4, CNTNAP3, COL1A1, COMTD1, COX5B, COX6B1, CPLANE1, DNLZ, DPP4, DYNLT3, E2F2, EFCAB7, ELF3, EMC10, ENPP5, EPB41L4B, ERI3, ESAM, F13A1, FAM89A, FBXL2, FBXL20, FBXL8, FN1,
FYRD1, GAMT, GFOD1, GJB3, GLRX, GRTP1, GSKIP, GSTA1, HIF1A, HM13, IFI35, ITFG2, KCNAB2, KDM4B, KIAA0513, LAMB2, LEPROTL1, LGALS1, LIPA, MAP3K11, MBLAC2, MCFD2, MED10, MED7, METTL26,
MIF, MIMS2, MMAA, MTG1, MYO7B, NABP2, NDRG1, NDUFS4, NEK4, NOL3, NPM3, OASL, OGG1, PAIP2, PDCD4, PFKFB4, PGGT1B, PHLDB3, PIP4P2, PIP5K1C, PLOD2, PTPRD, RAD52, RETREG1, RNASEH2C,
RNPEPL1, S100A14, SELENOK, SEMA3A, SERPINB8, SERPINC1, SGSM1, SGTB, SLC25A46, SLCO4A1, SUCO, SUPT3H, TACSTD2, TATDN3, TESK1, TMC4, TMCC1, TMEM134, TMEM208, TMT1A, TNFRSF1A, TNS2, TPCN1, TRADD, TRIM35,
TRMT13, TRPM4, TSC22D2, TTLL4, TYRO3, UBE2A, UNC5B, VSNL1, WASHC4, WWC3, ZBTB4, ZC3H12C, ZFPM1, ZNF3, ZNF430, ZNF524, ZNF548

Gene list: NSC 23766
